Organism: Mus musculus
Source: Enrichr library Aging Perturbations from GEO
Set type: genes differentially expressed between older and younger samples
Resource: http://www.ncbi.nlm.nih.gov/geo/

Up-regulated or higher (395):
3110073H01Rik, 3930401B19Rik, 8030445P17Rik, Aamp, Aatk, Abhd12, Abhd8, Aco2, Actg1, Actr2, Adcy1, Adipor2, Akr1a1, Alad, Alb, Aldoa, Amd1, Amph, Ank, Anxa5, Ap2m1, Apbb1, Aplp1, Aplp2, Apod,
Apoe, App, Appl2, Arf1, Arhgdia, Arl6ip1, Arl8b, Arpc4, Asah1, Atl1, Atp1a3, Atp1b2, Atp1b3, Atp2b2, Atp5f1a, Atp5f1b, Atp5f1e, Atp6ap1, Atp6ap2, Atp6v0c, Atp6v0d1, Atp6v0e2, Atp6v1a, Atp6v1b2, Atp6v1c1,
Atp6v1g2, B2m, BC094435, Bcan, Bhlhe40, Bnip3, Bsg, C1qc, C3, C4b, Ca2, Calm1, Calm3, Calr, Camk2g, Camk2n1, Canx, Cap2, Capza2, Ccndbp1, Ccni, Cct5, Cd81, Celf5, Celsr2,
Chn1, Chn2, Chst1, Ckb, Cldn10, Clip3, Clns1a, Clptm1l, Clstn1, Clstn3, Clu, Cnbp, Cox6a1, Cplx1, Csde1, Csnk2b, Cspg5, Csrp1, Cst3, Ctbp1, Ctnnb1, Ctsb, Ctsd, Ctss, Cyc1,
Cyfip2, Dazap2, Ddn, Ddx5, Dennd5a, Diras2, Dkk3, Dnajb9, Dnm1, Dpysl2, Dstn, E430024C06RIK, Echs1, Eef1a1, Eef1a2, Eef1g, Eef2, Eif1, Eif3d, Eif3f, Eif4a2, Eif4g2, Elmod1, Emc10, Eno1b,
Eno2, Fga, Fkbp1a, Frrs1l, Fth1, Ftl1, Fundc1, Gabarap, Gabarapl1, Gabra1, Gabra6, Gad1, Gatm, Gcsh, Gfap, Ghitm, Gjb6, Glrb, Glud1, Glul, Gnas, Gnb1, Got1, Gpi1, Gpm6a,
Gpm6b, Gpr37l1, Gps1, Gpx4, Grina, Gstp1, H2-D1, H2-L, H3f5, Hba-a2, Hbb-b1, Herpud1, Hmgn2-ps1, Hnrnpa0, Hpcal1, Hpcal4, Hpx, Hsp90ab1, Hsp90b1, Hspa1b, Hspb1, Htra1, Igip, Iqschfp, Iqsec1,
Iqsec3, Isca1, Itih3, Itm2b, Itm2c, Itpr1, Kcnab2, Kif1a, Kifc2, Lamp1, Lancl1, Laptm4a, Laptm4b, Ldha, Lgmn, Lrrc58, Lyz2, Maged1, Map1lc3b, Map2k1, Map7d1, Mapk3, Mapk8ip2, Marchf6, Mat2b,
Mcfd2, Mid1ip1, Mmd, Morf4l1, Mrfap1, Mt3, Mtch1, Mup7, Nap1l5, Nars1, Naxe, Ncdn, Ndfip1, Ndrg2, Ndrg3, Ndufa9, Ndufs3, Ndufv1, Neat1, Nedd4, Nfe2l1, Nnat, Cnp, Nptn, Nptx1,
Nrsn1, Nsf, Nsg1, Nsmf, Nudt3, Oaz1-ps, Olfm1, P4hb, Pacsin1, Paip2, Palm, Pcbp2, Pcsk1n, Pdxp, Pea15a, Pebp1, Pfkm, Pfn1, Pgam1, Pgrmc1, Phyhip, Phyhipl, Picalm, Pisd-ps1, Pisd-ps3,
Pja2, Pkm, Pak1, Pkp4, Pla2g7, Plekhb1, Plekhb2, Plp1, Plpp3, Pltp, Pnkd, Ppp1ca, Ppp3r1, Prdx6, Prepl, Mbp, Prkar1a, Prkar1b, Prnp, Cap1, Psd, Psmb7, Psmd8, Ptgds, Qdpr,
Rab18, Rab3a, Rab7, Rabac1, Rac1, Ranbp1, Ranbp9, Rap1gap, Rap1gap2, Rasgrf1, Reep5, Retreg2, Rhob, Rnd2, Rnf14, Rnf167, Rnf227, Snurf, Rpl10a, Rpl18a, Rpl19, Rpl32, Rpl4, Rpl6, Rps15a,
Rtl8a, Rtn1, Rtn3, S100b, Saraf, Sars1, Scd2, Scg3, Scn1b, Scoc, Sdcbp, Selenom, Selenop, Selenow, Septin4, Septin7, Serinc1, Serpina1b, Serpina1c, Serpine2, Serpini1, Sgk1, Sgta, Sh3gl2, Sh3glb2,
Sirt2, Skp1, Slc17a7, Slc22a17, Slc25a18, Slc25a3, Smim48, Snap47, Snhg11, Snx17, Sparc, Sparcl1, Spcs2, Spock2, Spop, Sptan1, Sqstm1, Srsf5, Ssr3, Stip1, Strn4, Stx7, Stxbp1, Sult4a1, Sybu,
Syn1, Syt1, Syt11, Syt4, Tagln3, Tcea1, Tecr, Thra, Tle5, Tmbim6, Tmcc2, Tmem14a, Tmem151a, Tmem50b, Tmx2, Tpi1, Tprg1l, Trf, Tspan3, Tspan7, Tuba4a, Ube2d3, Ube2q2, Ubl3, Unc80,
Uqcrc1, Uqcrfs1, Vamp2, Vapa, Vim, Vps28, Vps41, Vsnl1, Vstm2l, Vxn, Wbp2, Xbp1, Ywhae, Ywhag, Ywhah, Ywhaq, Ywhaz, Zbtb18, Zcchc18, Zranb2

Down-regulated or lower (205):
Rps17, Snhg8, Gm6402, Nefm, Gm5526, Eef1b2, Rps21, Ly6c1, Suclg1, Iscu, Gm10335, Rps29, Dynlrb1, Gm16409, Atp5mj, Rpl31-ps12, Nbea, Rps23, Gm10269, Sumo2, Pdap1, Cox5b, Gm10709, Atp5if1, Tsc22d1,
Ubb-ps, Rpl11, Pantr1, Tbca, Dynll2, Nckap1, Hint1, Gm10268, Stmn4, Rpl17, Ndufa1, Morf4l1-ps1, Srp14, Npm1, Bud31, Stx1a, Vdac1, Cycs, Cfl1, Cox6c, Pmch, Mcts1, Atp5mf, Nrep, Rps12,
Naa38, Ttr, Cops9, Fam107a, Ldhb, Rps18-ps6, Ampd2, Rpl13, Ndufa2, Ndufa7, Rps27a, Anapc13, Rps8, Rpl27, Hmgcs1, Rps15, Rpl35, Sem1, Gbp2b, Fam81a, Pcp4, Lcn2, Mt2, Rpl5, Rpl28,
Akap12, Ndufa13, Ndufa6, Chmp2a, Rpl13a, Rpl14, Arl3, Gm5805, Higd2a, Rpl3, Gng3, Ndufb4, Uba52, Cox17, Avp, Rpl27a, Fabp7, AY036118, Ndufv2, Ndufb3, Emc2, Dnajb14, Atp5mk, Ndufa3, Ndufb6,
Ndrg4, GM19420, Morf4l2, Myl6, Sub1, LOC100505062, Rpl36al, Rpl36a, Ndufc2, Rps19, Ndufb9, Rpl37a, Ppia, Rps3a1, Erh, Prpf19, Enc1, Rpl38, Ywhab, Bex3, Gm12508, Rps14, Sst, Ndufv3, Npy, Snca,
LOC100044627, Fus, Rpl17-ps10, Stum, Arpc3, Rpl23a, Nme2, Rps24, Tma7, Rps7, Timm17a, Pdcd5, Rpl26, Gm3150, Thy1, Cpe, Rps18, Ndufa12, Ndufa8, Rpl21, Stmn1, Fbxl16, Tceal3, Atp5pd, Dctn3,
LOC100503055, Snrpe, Rpl41, Swi5, Uqcrh, Dbi, GM3601, Atp5me, Atp2b1, Gm13430, Cox5a, Rpl23, Gm2897, Tmsb4x, Malat1, Chchd2, Rplp2, Nfkbia, Tuba1a, Sumo1, Cox7a2, Gm12191, Rpl35a, Bex2, Rps26,
Rpl9, Gm4076, Nme1, Rplp1, Ero1a, Brsk1, Rps28, Atp5pf, Pfdn6, Uqcr11, Ndufb11, Uqcrb, Rpl37rt, Ndufc1, Gm6788, Chgb, Calm2, Ndufs5, Tubb2a, Rps25, Psma2, Cox6b1, Ndufa5, Vgf, LOC100504949,
Erdr1x, Rpl39-ps1, Rps27rt, Atp5mc3

Gene list: Mouse brain 4 months vs 22 months GDS1311 aging:67
Study: GDS1311
